# FMNL1

Organism: Homo sapiens
Source: Harmonizome dataset LINCS L1000 CMAP CRISPR Knockout Consensus Signatures
Set type: gene perturbation
Association: gene-gene associations by differential expression of gene A following perturbation of gene B
Measurement: gene expression by L1000 assay

formin-like 1. This gene encodes a formin-related protein. Formin-related proteins have been implicated in morphogenesis, cytokinesis, and cell polarity. An alternative splice variant has been described but its full length sequence has not been determined. [provided by RefSeq, Jul 2008] (NCBI Entrez Gene Database, 752)

Increased expression (250):
MT1E, MT1M, SOX11, TFPI, TMT1A, A2M, CLU, MT1G, RTN1, MT1F, NR2F1, CXCL9, SLC15A2, AKR1C3, UGDH, SIRT3, MT1HL1, CSGALNACT1, SCGB1A1, MGP, F3, DHCR24, SUB1, MT1H, DNAJA3,
CP, MPZL2, ZMIZ1, AGT, DLK1, AHSG, NEFH, CD320, PCP4, TNS3, AQP1, IGFBP4, PBX1, EPAS1, IGFBP1, AKR1C1, RAI14, CPE, SPARCL1, ANPEP, RERE, ALDH7A1, GLUL, OBSL1, TIMP1,
AKR1C2, APOA2, SELENOP, TGM2, APOD, ACAT2, CHKB, ITPRID2, GPC3, APOB, TMEM158, ACP2, NACC2, FASN, LMO3, HAT1, APOA1, ANOS1, ITIH2, NBL1, SLC22A4, NBPF10, PMP22, SERPIND1, ID4,
ST6GAL1, SEPTIN10, MT1X, APOH, SLC24A3, CACNA2D2, PITX3, EMP3, WWTR1, SFTPD, RPS4Y1, NME4, AKR7A2, NPY, FGFR3, ID1, NTRK2, OLFM4, TNS1, COL1A2, TM4SF1, CHRDL1, ARNT2, ASRGL1, SERPINA1,
IGFBP2, HSD17B6, SPARC, LDOC1, MACF1, NPTX2, ZBTB16, PGD, ZIC1, ARID1A, ABCC4, FGG, SERPING1, SMARCA1, VSNL1, MALL, DHDDS, LIMCH1, MBNL1, BCAT2, CCL2, SNAP25, LGR4, CCNB2, LSM5,
SRRM1, NOTCH2, TIMP4, HS2ST1, NFIC, PID1, CCNA2, AXL, ADIRF, CD58, NR2F6, NUCKS1, ZNF512B, REEP1, SEPHS1, CYP4B1, CFH, C1QB, ICMT, GPD1L, NPY1R, COBLL1, HMGB1, SRPRA, IFRD2,
SPRY1, NETO2, KIF5B, CLGN, NES, RHOBTB3, SLC27A2, CYBRD1, TRIM44, CD302, HNRNPA3, PON3, CXCL11, RBPMS, EPS8, MEIS2, AZGP1, KLHL23, RNPS1, MAGED1, KCNK3, SPEN, FADS1, MAOB, DPYSL3,
XYLT1, CBX5, AFP, NOVA1, NSMCE4A, EPHX1, ACOX2, MSH2, RAPSN, ACAD8, GLDC, FOLR1, DHCR7, ERLIN2, NFIB, FAM171A1, MT2A, ANP32A, NCAPD3, MTM1, ZDHHC4, CDC42BPB, IRAK1, AUTS2, GPD2,
OXTR, PLPP3, SEC14L1, CRIM1, TMSB15A, WASF2, PRKD3, C4BPA, DEPDC1, ALB, COPS7A, RXYLT1, TTC3, ASPH, THYN1, G6PD, EML4, MSMB, TSPYL5, SLC35E2B, MGLL, KDM1A, DPM3, SLC25A15, SERPINF1,
GNAO1, RNASE1, KIF1B, LRP5, ST6GALNAC5, KANK2, USP13, CYP2B6, GABRE, DPY19L4, SCRG1, MCFD2, SH3BGRL, OIP5, TEAD4, NIPSNAP2, ACYP2, LRP8, ASGR1, CCT5, SLC1A3, SEMA4C, MET, CD38, CADPS2

Decreased expression (250):
DSP, ATF3, CHAC1, ECM1, DDIT3, CSTA, HOXC6, BAMBI, HSPA6, EGR1, SULT1C2, TUBB2A, RAB11FIP1, KLK10, GPR137B, LCN2, NPIPB3, PDZK1IP1, RRAGD, HTR2B, VNN1, ZMAT3, HOXB7, IL1RN, CST1,
PPP1R15A, HSPB1, CXCL8, CDKN1A, GADD45A, REG1A, EGR3, SPINK1, DNAJB9, UPP1, DMTF1, IFI27, CCNB1, GPNMB, THBS2, IFRD1, SERPINB2, PCNA, MYRF, ATP6V1D, BIK, PERP, CRIP1, PYCARD, TUFT1,
CXCL2, EPCAM, CALB1, MAL, CKS2, JUNB, MUC5AC, KLHL24, NDRG1, S100A7, HSPH1, CDH1, ISG20, KLF6, IER5, SPRR2B, RAB25, TCN1, RBM48, SPON2, DNAJB2, STX3, ESRP1, CEL, SFRP4,
MELK, ZKSCAN1, BEX3, CRCT1, IL1R2, GYPC, RFC2, GCH1, RRS1, S100P, CLDN7, GEM, LAD1, MAFB, MAFF, FRMD4B, CTSV, ZNF394, SNAI2, VPS4B, EIF2S3, TEX10, ADM, TPST2, CAPN3,
SLC2A3, IER2, RAMP1, AOC1, BCL2A1, CHIC2, TSC22D2, DUSP10, TAGLN2, HES1, ZNHIT1, TMEM176B, CXCL3, KLF11, DEGS1, IFI6, HSPA2, ISG15, S100A14, RCAN1, MME, MCL1, CHRNA3, CNOT4, ABCG1,
BPHL, KLF9, MX2, DEFB1, TUBB2B, S100A8, GATA6, KLK13, MX1, CLTB, RHCG, MITF, COLEC11, KRT16, HBEGF, SPINT2, LTB, TRIB3, EVI2A, DNAJB1, NRN1, TFF3, ITGAM, KLK11, SPINT1,
SERPINB5, LCK, CCNG2, ZNF277, HSPB8, MPDZ, MYL12A, HMOX1, BIRC3, FBN2, RAB9A, PCTP, TWIST1, PALLD, COX7A1, PWP1, ATP6V1H, MMP19, CDC42SE1, GALNT11, ZNF410, ADAMTS5, ENOPH1, PLAU, F2R,
CA2, ATF4, KLF4, SPRR1A, FGFR1, TNFAIP3, CD55, MYO6, PLXDC1, LRRC15, MAF, ATP6V1F, RNF125, LYST, LSR, SEM1, QPCT, S100A9, DYRK3, CXCL5, MMP11, SMAD2, THBS1, LIF, MUC5B,
ZNF586, TESC, MBL2, KRT6A, CST7, PPP6C, STK10, CHFR, TRIAP1, VGLL4, PMAIP1, IFIH1, DLD, VEGFA, VPS37B, ASNS, P4HA2, ERAP2, ZNF652, E2F2, HOXB6, BCL10, MXRA5, HILPDA, SCGB2A2,
NEU1, DSG3, GALNT3, NR4A1, ARID4B, NCALD, IRF6, MICB, NMRK1, DUSP1, PPFIBP2, SLC18A1, PSMD9, UBAP2, DSG2, SPRR1B, EEF1D, CANT1, KLK5, OSTF1, ACKR3, SEPHS2, FOS, GUSBP3, C21orf91

Link: https://ncbi.nlm.nih.gov/gene/752
